9hr diltiazem
Rattus norvegicus, Enrichr library TG GATES 2020

Set type: genes differentially expressed in rat or human cells and tissues after a compound
Resource: https://toxico.nibiohn.go.jp/english/

Genes (185):
Abcb1a, Abhd3, Acsm3, Adamts1, Adh4, Akip1, Alpl, Angpt2, Apol7a, Por, Asrgl1, Atad2, Bdh1, Bmp8a, C2cd2l, Cabcoco1, Cacna1f, Ccnd1, Ccne1, Ccne2, Cd83, Cdca7, Cdca8, Cdk2, Cdt1,
Cep152, Cers6, Chn2, Cimap1b, Cited2, Cks2, Cobl, Cobll1, Coq10a, Cpt1a, Creld2, Cry1, Cryl1, Ctsl, Cxcl10, Cyp17a1, Cyp3a23-3a1, Dcun1d2, Degs1, Dimt1, Dsc2, E2f1, Eci1, Eif2ak1, Emid1,
Esm1, Ethe1, Fabp7, Faxdc2, Fbxo33, Fmo4, Fzd4, Gadd45b, Galm, Galnt1, Gatad2a, Gbp2, Gde1, Gja4, Glrx, Gmnn, Gpd1l, Grem2, Gucy2c, Hamp, Haus6, Herc3, Higd1a, Hmox1, Hnrnpa1,
Hnrnpa2b1, Homer1, Hpgds, Hsdl2, Il1r1, Ildr2, Insig2, Irgq, Itgb5, Jade1, Jpt2, Kdm5b, Klhl23, Kmt5a, Lcmt2, Lmo7, LOC100910424, LOC100910973, LOC100912202, LOC102555400, Ly86, Lysmd2, Mbnl2, MCHM2, Mcm3,
Mcm4, Mcm5, Mcm6, Mcm7, Mcrip2, Me3, Metrnl, Mettl2a, Mia3, Mims2, Mybl1, Nat8, Nat8f4, Nat8f5, Ndfip1, Nedd9, Npas2, Nup58, Orc6, Oxld1, P2ry2, P4ha2, Pabpc1l2a, Pafah1b3, Paqr7,
Pbsn, Pdxp, Per2, Pex11a, Pgpep1, Phtf2, Pkp2, Pkp4, Pla2g12a, Plekha5, Plekhb1, Pmp22, Rpa2, Prcp, Prlr, Ptprm, Purg, Pxmp4, Rab38, Raph1, Rbm39, Rbm48, Rbm5, Retsat, RGD1559600,
Rps6ka5, Rpusd3, Sash1, Serpina5, Shisa3, Slc17a2, Slc1a2, Slc6a9, Slco1a4, Smagp, Srek1ip1, Tbl1x, Tef, Tex2, Tfrc, Tgfb3, Thnsl1, TIC1, Timeless, Tmem86a, Topbp1, Tor1b, Tor3a, Ufl1, Ugt2b1,
Uqcc1, Usf3, Usp2, Usp9x, Vcl, Wdr75, Wee1, Zfp317, Zfp367, Zfpm1
